Set: ML264_SW 1271
Species: Homo sapiens
Database: Harmonizome dataset Tahoe Therapeutics Tahoe 100M Perturbation Atlas
Description: ML264 perturbation in SW 1271 cell line (Tahoe Therapeutics)
Set type: drug perturbation
Association: gene-drug perturbation associations by differential expression of gene following drug perturbation
Measurement: gene expression by RNA-seq

Increased expression (100):
- HSP90B1 (heat shock protein 90 beta family member 1)
- ZSWIM6 (zinc finger SWIM-type containing 6)
- TPT1 (tumor protein, translationally-controlled 1)
- HIVEP2 (HIVEP zinc finger 2)
- CANX (calnexin)
- FNDC3B (fibronectin type III domain containing 3B)
- INTS6 (integrator complex subunit 6)
- MACF1 (microtubule actin crosslinking factor 1)
- HNRNPA2B1 (heterogeneous nuclear ribonucleoprotein A2/B1)
- ASPH (aspartate beta-hydroxylase)
- ABTB2 (ankyrin repeat and BTB domain containing 2)
- P4HA1 (prolyl 4-hydroxylase subunit alpha 1)
- ENO1 (enolase 1)
- SVIL (supervillin)
- CRIM1 (cysteine rich transmembrane BMP regulator 1)
- ANXA1 (annexin A1)
- EGFR (epidermal growth factor receptor)
- CTNNA1 (catenin alpha 1)
- ANXA2 (annexin A2)
- N4BP2L2 (NEDD4 binding protein 2 like 2)
- ITGA2 (integrin subunit alpha 2)
- FMNL2 (formin like 2)
- ANGPTL4 (angiopoietin like 4)
- BICD1 (BICD cargo adaptor 1)
- HSP90AA1 (heat shock protein 90 alpha family class A member 1)
- ASXL1 (ASXL transcriptional regulator 1)
- SPTAN1 (spectrin alpha, non-erythrocytic 1)
- GPC5 (glypican 5)
- LMO7 (LIM domain 7)
- HSPA5 (heat shock protein family A (Hsp70) member 5)
- DST (dystonin)
- AKAP12 (A-kinase anchoring protein 12)
- IGFBP3 (insulin like growth factor binding protein 3)
- CALR (calreticulin)
- HSPA8 (heat shock protein family A (Hsp70) member 8)
- DSCAM (DS cell adhesion molecule)
- RIGI (RNA sensor RIG-I)
- HSP90AB1 (heat shock protein 90 alpha family class B member 1)
- SERINC1 (serine incorporator 1)
- NT5E (5'-nucleotidase ecto)
- PALM2AKAP2 (PALM2 and AKAP2 fusion)
- SMAD3 (SMAD family member 3)
- SOD2 (superoxide dismutase 2)
- S100A10 (S100 calcium binding protein A10)
- WARS1 (tryptophanyl-tRNA synthetase 1)
- EXT1 (exostosin glycosyltransferase 1)
- IRAK2 (interleukin 1 receptor associated kinase 2)
- SH3KBP1 (SH3 domain containing kinase binding protein 1)
- SDC4 (syndecan 4)
- SEPTIN9 (septin 9)
- SQSTM1 (sequestosome 1)
- OGA (O-GlcNAcase)
- ERBIN (erbb2 interacting protein)
- LDHA (lactate dehydrogenase A)
- CAVIN1 (caveolae associated protein 1)
- SAMD4A (sterile alpha motif domain containing 4A)
- CD55 (CD55 molecule (Cromer blood group))
- CYTH1 (cytohesin 1)
- APLP2 (amyloid beta precursor like protein 2)
- ZFAND3 (zinc finger AN1-type containing 3)
- DNAJA1 (DnaJ heat shock protein family (Hsp40) member A1)
- ERC2 (ELKS/RAB6-interacting/CAST family member 2)
- RPS3 (ribosomal protein S3)
- ANKHD1 (ankyrin repeat and KH domain containing 1)
- HNRNPU (heterogeneous nuclear ribonucleoprotein U)
- MAP4K4 (mitogen-activated protein kinase kinase kinase kinase 4)
- DCBLD2 (discoidin, CUB and LCCL domain containing 2)
- ELOF1 (elongation factor 1)
- PRPF40A (pre-mRNA processing factor 40A)
- PRKCA (protein kinase C alpha)
- B2M (beta-2-microglobulin)
- ZBTB1 (zinc finger and BTB domain containing 1)
- TRAF3 (TNF receptor associated factor 3)
- PDIA4 (protein disulfide isomerase family A member 4)
- BAZ2B (bromodomain adjacent to zinc finger domain 2B)
- SLC16A3 (solute carrier family 16 member 3)
- UBC (ubiquitin C)
- PPP1R15A (protein phosphatase 1 regulatory subunit 15A)
- PARD3 (par-3 family cell polarity regulator)
- BIRC3 (baculoviral IAP repeat containing 3)
- TM4SF1 (transmembrane 4 L six family member 1)
- PLAUR (plasminogen activator, urokinase receptor)
- KCNMA1 (potassium calcium-activated channel subfamily M alpha 1)
- MYH9 (myosin heavy chain 9)
- PMEPA1 (prostate transmembrane protein, androgen induced 1)
- LPP (LIM domain containing preferred translocation partner in lipoma)
- EEF2 (eukaryotic translation elongation factor 2)
- SET (SET nuclear proto-oncogene)
- JAK1 (Janus kinase 1)
- SERPINE2 (serpin family E member 2)
- JMJD1C (jumonji domain containing 1C)
- CTBP2 (C-terminal binding protein 2)
- RAI14 (retinoic acid induced 14)
- KDM4B (lysine demethylase 4B)
- BMPR2 (bone morphogenetic protein receptor type 2)
- ZKSCAN1 (zinc finger with KRAB and SCAN domains 1)
- LRRC23 (leucine rich repeat containing 23)
- NAB1 (NGFI-A binding protein 1)
- COL5A1 (collagen type V alpha 1 chain)
- NFKB1 (nuclear factor kappa B subunit 1)

Decreased expression (100):
- TMSB10 (thymosin beta 10)
- TOP2A (DNA topoisomerase II alpha)
- SPAG9 (sperm associated antigen 9)
- DIAPH3 (diaphanous related formin 3)
- VIM (vimentin)
- UACA (uveal autoantigen with coiled-coil domains and ankyrin repeats)
- DNER (delta/notch like EGF repeat containing)
- CENPF (centromere protein F)
- BSG (basigin (Ok blood group))
- ECT2 (epithelial cell transforming 2)
- TPX2 (TPX2 microtubule nucleation factor)
- SREK1 (splicing regulatory glutamic acid and lysine rich protein 1)
- HJURP (Holliday junction recognition protein)
- TAF1D (TATA-box binding protein associated factor, RNA polymerase I subunit D)
- CKAP2 (cytoskeleton associated protein 2)
- SMC4 (structural maintenance of chromosomes 4)
- YBX3 (Y-box binding protein 3)
- MBNL1 (muscleblind like splicing regulator 1)
- MIS18BP1 (MIS18 binding protein 1)
- ANKRD28 (ankyrin repeat domain 28)
- CKAP5 (cytoskeleton associated protein 5)
- ZNF292 (zinc finger protein 292)
- KIAA1328 (KIAA1328)
- RICTOR (RPTOR independent companion of MTOR complex 2)
- NALCN (sodium leak channel, non-selective)
- MKI67 (marker of proliferation Ki-67)
- NIPBL (NIPBL cohesin loading factor)
- PRPF8 (pre-mRNA processing factor 8)
- DDX46 (DEAD-box helicase 46)
- PIAS1 (protein inhibitor of activated STAT 1)
- RFC3 (replication factor C subunit 3)
- HDAC9 (histone deacetylase 9)
- NCEH1 (neutral cholesterol ester hydrolase 1)
- ZNF609 (zinc finger protein 609)
- LCORL (ligand dependent nuclear receptor corepressor like)
- ARID2 (AT-rich interaction domain 2)
- SKIC3 (SKI3 subunit of superkiller complex)
- PRKDC (protein kinase, DNA-activated, catalytic subunit)
- SNX14 (sorting nexin 14)
- ATN1 (atrophin 1)
- RPL32 (ribosomal protein L32)
- CNOT2 (CCR4-NOT transcription complex subunit 2)
- SMAP1 (small ArfGAP 1)
- MCTP1 (multiple C2 and transmembrane domain containing 1)
- EVI5 (ecotropic viral integration site 5)
- NF1 (neurofibromin 1)
- SPIDR (scaffold protein involved in DNA repair)
- PFN1 (profilin 1)
- TTK (TTK protein kinase)
- NLK (nemo like kinase)
- KMT2E (lysine methyltransferase 2E (inactive))
- EPC1 (enhancer of polycomb 1)
- GOLGA4 (golgin A4)
- GAS2L3 (growth arrest specific 2 like 3)
- BRAF (B-Raf proto-oncogene, serine/threonine kinase)
- MAP3K20 (mitogen-activated protein kinase kinase kinase 20)
- SGO2 (shugoshin 2)
- CCNI (cyclin I)
- CDH4 (cadherin 4)
- MAPKAP1 (MAPK associated protein 1)
- PTMA (prothymosin alpha)
- ATRN (attractin)
- NAV3 (neuron navigator 3)
- TAS2R14 (taste 2 receptor member 14)
- KIF5B (kinesin family member 5B)
- HMGA1 (high mobility group AT-hook 1)
- PTBP2 (polypyrimidine tract binding protein 2)
- HMMR (hyaluronan mediated motility receptor)
- ABCF1 (ATP binding cassette subfamily F member 1)
- ABL1 (ABL proto-oncogene 1, non-receptor tyrosine kinase)
- PSPC1 (paraspeckle component 1)
- SMYD3 (SET and MYND domain containing 3)
- AP3B1 (adaptor related protein complex 3 subunit beta 1)
- RAB6A (RAB6A, member RAS oncogene family)
- NBEAL1 (neurobeachin like 1)
- SMCHD1 (structural maintenance of chromosomes flexible hinge domain containing 1)
- DLG1 (discs large MAGUK scaffold protein 1)
- R3HDM1 (R3H domain containing 1)
- AKAP9 (A-kinase anchoring protein 9)
- GLCCI1 (glucocorticoid induced 1)
- XPO6 (exportin 6)
- AUH (AU RNA binding methylglutaconyl-CoA hydratase)
- KIF23 (kinesin family member 23)
- GLG1 (golgi glycoprotein 1)
- BAZ1B (bromodomain adjacent to zinc finger domain 1B)
- PCNX4 (pecanex 4)
- NKTR (natural killer cell triggering receptor)
- RIN2 (Ras and Rab interactor 2)
- MED17 (mediator complex subunit 17)
- GAPDH (glyceraldehyde-3-phosphate dehydrogenase)
- CENPE (centromere protein E)
- OSMR (oncostatin M receptor)
- IGF2 (insulin like growth factor 2)
- ANP32B (acidic nuclear phosphoprotein 32 family member B)
- PHLDA1 (pleckstrin homology like domain family A member 1)
- ARL8B (ARF like GTPase 8B)
- TRA2A (transformer 2 alpha homolog)
- POU2F1 (POU class 2 homeobox 1)
- UBE2C (ubiquitin conjugating enzyme E2 C)
- CCDC14 (coiled-coil domain containing 14)
